Organism: Homo sapiens
Source: Harmonizome dataset LINCS L1000 CMAP Signatures of Differentially Expressed Genes for Small Molecules
Set type: small molecule perturbation
Association: gene-small molecule associations by differential expression of gene following small molecule perturbation
Measurement: gene expression by L1000 assay

Increased expression (73):
- 1060P11.3
- ADD3 (adducin 3)
- ALOX5 (arachidonate 5-lipoxygenase)
- ANKRD10 (ankyrin repeat domain 10)
- ASPN (asporin)
- ATM (ATM serine/threonine kinase)
- CA12 (carbonic anhydrase 12)
- CA2 (carbonic anhydrase 2)
- CALM1 (calmodulin 1)
- CCP110 (centriolar coiled-coil protein 110)
- CD9 (CD9 molecule)
- CELF2 (CUGBP Elav-like family member 2)
- CEP15 (centrosomal protein 15)
- CHI3L1 (chitinase 3 like 1)
- CLEC7A (C-type lectin domain containing 7A)
- COL11A1 (collagen type XI alpha 1 chain)
- COX7A1 (cytochrome c oxidase subunit 7A1)
- CSTA (cystatin A)
- CTSK (cathepsin K)
- CXCL10 (C-X-C motif chemokine ligand 10)
- CYBB (cytochrome b-245 beta chain)
- DACT1 (dishevelled binding antagonist of beta catenin 1)
- DCN (decorin)
- DNAJC6 (DnaJ heat shock protein family (Hsp40) member C6)
- DUSP6 (dual specificity phosphatase 6)
- EGR1 (early growth response 1)
- EMP1 (epithelial membrane protein 1)
- FZD7 (frizzled class receptor 7)
- GMPR (guanosine monophosphate reductase)
- GSPT2 (G1 to S phase transition 2)
- GULP1 (GULP PTB domain containing engulfment adaptor 1)
- H1-2 (H1.2 linker histone, cluster member)
- H2AC6 (H2A clustered histone 6)
- H2BC12 (H2B clustered histone 12)
- H2BC12L (H2B clustered histone 12 like)
- H2BC5 (H2B clustered histone 5)
- HBEGF (heparin binding EGF like growth factor)
- HMOX1 (heme oxygenase 1)
- HTRA1 (HtrA serine peptidase 1)
- IGHM (immunoglobulin heavy constant mu)
- IKZF1 (IKAROS family zinc finger 1)
- LDHB (lactate dehydrogenase B)
- LRRC15 (leucine rich repeat containing 15)
- LY96 (lymphocyte antigen 96)
- MARCHF1 (membrane associated ring-CH-type finger 1)
- MFAP5 (microfibril associated protein 5)
- MIR22HG (MIR22 host gene)
- MTSS1 (MTSS I-BAR domain containing 1)
- NEB (nebulin)
- NPL (N-acetylneuraminate pyruvate lyase)
- NR4A2 (nuclear receptor subfamily 4 group A member 2)
- P3H2 (prolyl 3-hydroxylase 2)
- PFKM (phosphofructokinase, muscle)
- PLBD1 (phospholipase B domain containing 1)
- PRKAR2B (protein kinase cAMP-dependent type II regulatory subunit beta)
- QKI (QKI, KH domain containing RNA binding)
- RABGAP1L (RAB GTPase activating protein 1 like)
- RCBTB2 (RCC1 and BTB domain containing protein 2)
- RPL39L (ribosomal protein L39 like)
- SERPINI1 (serpin family I member 1)
- SFRP4 (secreted frizzled related protein 4)
- SGK1 (serum/glucocorticoid regulated kinase 1)
- SLC20A1 (solute carrier family 20 member 1)
- SULF1 (sulfatase 1)
- TCL1A (TCL1 family AKT coactivator A)
- THBS1 (thrombospondin 1)
- TRIB2 (tribbles pseudokinase 2)
- TXNRD1 (thioredoxin reductase 1)
- UCHL1 (ubiquitin C-terminal hydrolase L1)
- ZEB2 (zinc finger E-box binding homeobox 2)
- ZFPM2 (zinc finger protein, FOG family member 2)
- ZNF423 (zinc finger protein 423)
- ZNF586 (zinc finger protein 586)

Decreased expression (37):
- ABL1 (ABL proto-oncogene 1, non-receptor tyrosine kinase)
- APOA1 (apolipoprotein A1)
- APOA2 (apolipoprotein A2)
- APOB (apolipoprotein B)
- BMP4 (bone morphogenetic protein 4)
- CPS1 (carbamoyl-phosphate synthase 1)
- DCK (deoxycytidine kinase)
- ENC1 (ectodermal-neural cortex 1)
- ERBB3 (erb-b2 receptor tyrosine kinase 3)
- F5 (coagulation factor V)
- FCGBP (Fc gamma binding protein)
- FMO5 (flavin containing dimethylaniline monoxygenase 5)
- FRZB (frizzled related protein)
- GPX3 (glutathione peroxidase 3)
- IGFBP2 (insulin like growth factor binding protein 2)
- LHX2 (LIM homeobox 2)
- MAP7 (microtubule associated protein 7)
- NME4 (NME/NM23 nucleoside diphosphate kinase 4)
- NR2F1 (nuclear receptor subfamily 2 group F member 1)
- PACSIN3 (protein kinase C and casein kinase substrate in neurons 3)
- PARP2 (poly(ADP-ribose) polymerase 2)
- PRKCH (protein kinase C eta)
- PRR7 (proline rich 7, synaptic)
- PSPH (phosphoserine phosphatase)
- REG3A (regenerating family member 3 alpha)
- S100P (S100 calcium binding protein P)
- SEPTIN9 (septin 9)
- SLC11A2 (solute carrier family 11 member 2)
- SLC39A4 (solute carrier family 39 member 4)
- SLCO4A1 (solute carrier organic anion transporter family member 4A1)
- SORBS2 (sorbin and SH3 domain containing 2)
- SORBS3 (sorbin and SH3 domain containing 3)
- SORD (sorbitol dehydrogenase)
- SOX4 (SRY-box transcription factor 4)
- SRC (SRC proto-oncogene, non-receptor tyrosine kinase)
- TF (transferrin)
- TGFBI (transforming growth factor beta induced)

Gene list: BRD-A11087911_-666_HEPG2_6.0_h_10.0_um
